# SRRT

Organism: Homo sapiens
Source: Harmonizome dataset CM4AI KOLF21J CRISPRi Gene Perturbation Atlas
Set type: gene perturbation
Association: gene-gene perturbation associations by differential expression of gene A following perturbation of gene B
Measurement: gene expression by RNA-seq

serrate, RNA effector molecule.  (NCBI Entrez Gene Database, 51593)

Increased expression (362):
ATAD3C, RFESD, SRRM5, SOWAHD, OPRK1, RASIP1, FLT3, JAKMIP3, RNASE4, ZBTB16, PRRG2, PEX12, GDF15, VSTM5, CCL25, EBF2, CNBD1, CHRNB3, MAFK, CLASP1, CBY3, ANGPTL7, FAM229A, GUCY2D, HAS2,
MAPK8IP2, PTCRA, LRRC37A, PGAP3, LBP, UNC80, ELFN1, ERVV-2, PWWP3B, LOC124906010, NHLH2, PDE11A, EBF4, CLTRN, SULT1A3, GDNF, LYNX1, CHGB, CPLANE2, STAG3, ADAD2, TSBP1, TENT5D, DIRAS2, C6orf58,
GFRA3, ZNF662, CDNF, TNK1, SOX18, SERPINE1, ODAD4, MYBPC1, CCDC60, GJA10, MTTP, PAX7, BMP8B, ARHGAP33, CRB1, ZNF181, UBE2U, MUC22, SPMIP8, SLC37A2, PGBD4, RAC2, SPEGNB, ATG4A, LOC114841035,
STK31, FAM181B, RPH3A, RXRG, CFAP54, SPINK13, HIPK4, H2BC26, SMIM35, B3GALT2, HPGD, HCST, FSCN3, SHISA7, LCN12, LOC124904542, CCDC194, TTLL2, ABCC2, MEIKIN, CRIP1, TMPRSS9, BMI1, PGD, ELOVL2,
OR2A14, SUMO2, ULBP3, CATSPERD, AXDND1, GAST, RHCG, FKBP6, GAPDHS, IRF8, C1QTNF3, PLEKHD1, ACSL5, PROZ, GC, XKR5, LEKR1, KRT86, BEST4, ASIC3, HID1, OPLAH, POM121L2, ZFP2, PIWIL4,
CLDN9, KLHL30, PCDHA6, SLC5A7, NIBAN3, FCSK, CCDC198, ZNF491, SCG2, LRATD1, CD1D, CD209, ETFBKMT, NCMAP, PPP1R9B, PGAM2, FGF22, CD4, CAPN11, DDX43, CPED1, FPR1, SLC7A14, KBTBD11, CES3,
P2RY2, AKAP3, GPR3, FER1L6, TMPRSS11D, GOLGA6L7, MAGEA2, CSDC2, KLK4, TEX11, PLEKHS1, DIABLO, ACE, MUC19, CCDC185, GBA3, DES, TTYH2, TIGIT, CHRNA9, ECM1, FUT1, GDPD3, ARMCX6, BASP1,
EPX, ZC3H12D, PIDD1, GPR146, PRAM1, CFAP61, VSTM1, LMOD3, COL28A1, CD52, CST7, SLC47A2, LAIR1, SYNE3, TDRD12, CAMK2A, MKRN3, ZNF548, PKHD1L1, C3orf18, TMED6, APOC2, APOD, CRHR2, NPIPB15,
CFD, RSPH10B, FNDC9, TBXA2R, KCNK7, KRTAP5-11, ABCG2, NLRC3, RNFT1, CHRM1, PCSK4, CD34, AOC2, GPR171, HRAS, IL32, TMEM215, TCN1, TAS2R46, PCDHAC1, GBX1, FXYD3, CNGB1, DNAH2, SEZ6L,
PTCH2, FBXL14, LRRC24, PCDHGA11, EBP, RHOB, RHOV, TEX29, POU5F2, ADAM21, SERPINB4, KCTD19, LOXHD1, BCAS1, BCAS4, SMIM1, TLCD2, GPHA2, QRFP, MOG, TMPPE, KCNH4, CLCNKA, PARP15, SDSL,
TGM2, OXER1, SPRYD3, TGM1, FAIM2, TMEM253, SIKE1, ZBTB1, XRCC1, KIF6, SLC2A6, ATG101, CDC20, TMEM183A, MPZL2, UNC5A, TES, LOC730098, CD101, MPV17L2, CAMK1G, SYS1, LPAR6, MXRA8, KCNJ2,
RAP2C, UBOX5, ZNF672, KSR1, GPRIN2, GMPR2, H4C8, CD276, RNF213, STK24, ZIC3, ANKRD46, CTSL, ANKS6, DPAGT1, CCND2, TP53RK, SENP1, C9orf40, CAND1, TNNT1, ST3GAL6, SRSF9, DRAP1, TIMM22,
GAREM2, UBAP2, SIAH1, ERGIC1, GMPPA, KCNIP4, KMT2A, FIP1L1, FOXRED1, TDG, GREB1, RBL1, ERG28, TRMT13, ITGB8, BLOC1S5, KLHL2, TKFC, YME1L1, COMMD2, NDUFAF8, KIAA0319L, ATP6V1D, CCDC71, CHPT1,
LRRC8B, CDK1, BRK1, COX4I1, SPAG16, LIN7C, ACSBG1, CCDC61, ITPRIP, TTC6, MYL12A, ZSWIM3, AGA, ADCY7, PNPLA5, PPP1R36, ANO7, SLC33A2, HYCC1, KRI1, TOMM40, NME3, SLC16A9, KAT2A, PRKAG2,
LIMK1, TSSC4, LSM1, APTX, ENTPD4, AKAP9, CYP2U1, COL1A1, MRPS6, OTUB1, RBP1, UBE2I

Decreased expression (171):
CDH23, CC2D1A, NMNAT3, MATN2, TEN1, BEND6, PIGV, RELB, PKIB, SDC3, ECRG4, WDR49, C2CD5, TMUB2, ZW10, FAS, FSTL5, NETO1, NFKBIZ, SRGAP2, PCYT1B, MRPL3, RBBP4, OSGIN2, EIF5A2,
NDN, ZFYVE19, CYB5R1, DCDC1, IRAK3, CACYBP, ETNK2, TUT1, FLRT2, VWA2, PCSK1N, MTCP1, IGSF1, MSS51, PLPP7, TIFA, PPP1R1B, SLC49A3, HLA-DPB1, FAM86B1, NPIPA6, MKX, MARCHF11, H4C5, ADAMTSL4,
H3C13, MARCHF10, SEPTIN5, TOR4A, TGFBR3L, TOX2, TEP1, ACMSD, ZBTB12, CLDN3, MBD6, SPATA2L, KRTDAP, KBTBD12, NEURL2, SMIM47, ZNF17, SUCLG2, SKIDA1, CNDP1, RHD, FBXO15, SPINK8, CYP46A1, TCF19,
MFSD6L, CBR3, LZTR1, HNMT, ABCB4, BOC, PTCHD4, LRRN3, RASGRP4, P2RY11, LYRM7, DALRD3, UBQLN1, SLC50A1, NDUFV2, ZNF432, CHRDL1, ANXA3, ZNF699, CA13, MXD1, LINS1, HAUS5, RB1CC1, CCSER1,
PURG, SLC7A2, DNAJA3, SUN1, ZNF678, KDM6A, SLC52A2, MZT2A, SLC41A2, TNRC6A, NTF3, DNASE1L1, PLK2, NDC1, PCED1B, NUDT7, PRKN, MEIOC, ARF6, TPRA1, FBXO28, APEH, CATSPER2, ZBTB41, IGSF11,
NUP210, ACTR5, ZFYVE28, LRFN4, SETX, SORT1, ADAMTS10, PPP4R3A, NUP93, PIMREG, TRAIP, DOK6, ATP2C2, FURIN, MTFR1L, C5orf34, PYCR3, FAM241A, YIPF5, SLC35C1, CFAP46, TRPV1, GDAP1L1, ATXN7L2, EVI5L,
AP4B1, BST1, PTCD3, IQGAP3, GIPC2, DOHH, HINT2, FZD5, XXYLT1, TIMM10B, FST, LMNB2, SLC30A7, SUZ12, KMT5B, COX15, ZNF280D, SIL1, MLXIP, ADAMTS2, OXA1L
